Organism: Homo sapiens
Source: Enrichr library LINCS L1000 Chem Pert
Set type: genes differentially expressed after treatment with a drug or compound
Resource: https://clue.io/

Up-regulated or higher (131):
- ABHD5 (abhydrolase domain containing 5, lysophosphatidic acid acyltransferase)
- ADAMTS8 (ADAM metallopeptidase with thrombospondin type 1 motif 8)
- AGER (advanced glycosylation end-product specific receptor)
- AHCYL2 (adenosylhomocysteinase like 2)
- AKAP13 (A-kinase anchoring protein 13)
- ALPG (alkaline phosphatase, germ cell)
- ARHGAP19 (Rho GTPase activating protein 19)
- ATP5MJ (ATP synthase membrane subunit j)
- ATP6V0E1 (ATPase H+ transporting V0 subunit e1)
- ATXN2L (ataxin 2 like)
- BBIP1 (BBSome interacting protein 1)
- BCL7C (BAF chromatin remodeling complex subunit BCL7C)
- C2CD2L (C2CD2 like)
- CACNA1I (calcium voltage-gated channel subunit alpha1 I)
- CALU (calumenin)
- CCDC59 (coiled-coil domain containing 59)
- CCNC (cyclin C)
- CCND2 (cyclin D2)
- CD44 (CD44 molecule (IN blood group))
- CDK10 (cyclin dependent kinase 10)
- CLCNKB (chloride voltage-gated channel Kb)
- CLOCK (clock circadian regulator)
- COCH (cochlin)
- COX7C (cytochrome c oxidase subunit 7C)
- DCAF11 (DDB1 and CUL4 associated factor 11)
- DICER1 (dicer 1, ribonuclease III)
- DPT (dermatopontin)
- DPYSL4 (dihydropyrimidinase like 4)
- DTX2 (deltex E3 ubiquitin ligase 2)
- DYNC1LI2 (dynein cytoplasmic 1 light intermediate chain 2)
- EDA2R (ectodysplasin A2 receptor)
- EID1 (EP300 interacting inhibitor of differentiation 1)
- EXT1 (exostosin glycosyltransferase 1)
- FAM182B (family with sequence similarity 182 member B)
- FAM234B (family with sequence similarity 234 member B)
- GRM5 (glutamate metabotropic receptor 5)
- HBB (hemoglobin subunit beta)
- HLF (HLF transcription factor, PAR bZIP family member)
- HNRNPA3 (heterogeneous nuclear ribonucleoprotein A3)
- HUNK (hormonally up-regulated Neu-associated kinase)
- HUS1 (HUS1 checkpoint clamp component)
- IDH3B (isocitrate dehydrogenase (NAD(+)) 3 non-catalytic subunit beta)
- IFNW1 (interferon omega 1)
- IFT81 (intraflagellar transport 81)
- IGF1R (insulin like growth factor 1 receptor)
- IGF2R (insulin like growth factor 2 receptor)
- IGFALS (insulin like growth factor binding protein acid labile subunit)
- IL17RC (interleukin 17 receptor C)
- INF2 (inverted formin 2)
- ING1 (inhibitor of growth family member 1)
- ITGA2B (integrin subunit alpha 2b)
- ITGA5 (integrin subunit alpha 5)
- ITGB5 (integrin subunit beta 5)
- ITGB6 (integrin subunit beta 6)
- ITGBL1 (integrin subunit beta like 1)
- ITIH4 (inter-alpha-trypsin inhibitor heavy chain 4)
- ITPR1 (inositol 1,4,5-trisphosphate receptor type 1)
- KCNA3 (potassium voltage-gated channel subfamily A member 3)
- KCNMA1 (potassium calcium-activated channel subfamily M alpha 1)
- KDM4A (lysine demethylase 4A)
- KERA (keratocan)
- KLK13 (kallikrein related peptidase 13)
- KRIT1 (KRIT1 ankyrin repeat containing)
- KRT5 (keratin 5)
- L1CAM (L1 cell adhesion molecule)
- LDB3 (LIM domain binding 3)
- LOC100507619
- LOX (lysyl oxidase)
- LOXL2 (lysyl oxidase like 2)
- MAP4K1 (mitogen-activated protein kinase kinase kinase kinase 1)
- MAPKAP1 (MAPK associated protein 1)
- MAPKBP1 (mitogen-activated protein kinase binding protein 1)
- MAPRE3 (microtubule associated protein RP/EB family member 3)
- MEIS3P1 (Meis homeobox 3 pseudogene 1)
- MELK (maternal embryonic leucine zipper kinase)
- MIS18A (MIS18 kinetochore protein A)
- MLNR (motilin receptor)
- MT1G (metallothionein 1G)
- MYO1F (myosin IF)
- NBR1 (NBR1 autophagy cargo receptor)
- NCR3 (natural cytotoxicity triggering receptor 3)
- NOS2 (nitric oxide synthase 2)
- NOX4 (NADPH oxidase 4)
- NPAS2 (neuronal PAS domain protein 2)
- NPR3 (natriuretic peptide receptor 3)
- NR4A3 (nuclear receptor subfamily 4 group A member 3)
- NUDT18 (nudix hydrolase 18)
- P2RY2 (purinergic receptor P2Y2)
- PHKB (phosphorylase kinase regulatory subunit beta)
- PIGF (phosphatidylinositol glycan anchor biosynthesis class F)
- PLCE1 (phospholipase C epsilon 1)
- PNP (purine nucleoside phosphorylase)
- PPFIBP2 (PPFIB scaffold protein 2)
- PPIA (peptidylprolyl isomerase A)
- PPP1R7 (protein phosphatase 1 regulatory subunit 7)
- PPP2R5D (protein phosphatase 2 regulatory subunit B'delta)
- PRKCI (protein kinase C iota)
- PRUNE1 (prune exopolyphosphatase 1)
- PTMA (prothymosin alpha)
- PYY (peptide YY)
- QKI (QKI, KH domain containing RNA binding)
- RFC5 (replication factor C subunit 5)
- SIGLEC8 (sialic acid binding Ig like lectin 8)
- SMNDC1 (survival motor neuron domain containing 1)
- SPICE1 (spindle and centriole associated protein 1)
- TAF4 (TATA-box binding protein associated factor 4)
- TAF6 (TATA-box binding protein associated factor 6)
- TCF3 (transcription factor 3)
- TELO2 (telomere maintenance 2)
- TFCP2 (transcription factor CP2)
- TG (thyroglobulin)
- TGM2 (transglutaminase 2)
- TIMP3 (TIMP metallopeptidase inhibitor 3)
- TM4SF1 (transmembrane 4 L six family member 1)
- TM9SF1 (transmembrane 9 superfamily member 1)
- TMEM161A (transmembrane protein 161A)
- TMEM70 (transmembrane protein 70)
- TNK2 (tyrosine kinase non receptor 2)
- UBQLN2 (ubiquilin 2)
- ULK2 (unc-51 like autophagy activating kinase 2)
- WDR59 (WD repeat domain 59)
- WFDC8 (WAP four-disulfide core domain 8)
- WNT7A (Wnt family member 7A)
- WSB1 (WD repeat and SOCS box containing 1)
- WSB2 (WD repeat and SOCS box containing 2)
- WWOX (WW domain containing oxidoreductase)
- XK (X-linked Kx blood group antigen, Kell and VPS13A binding protein)
- YRDC (yrdC N6-threonylcarbamoyltransferase domain containing)
- ZKSCAN4 (zinc finger with KRAB and SCAN domains 4)
- ZNF132 (zinc finger protein 132)
- ZNF329 (zinc finger protein 329)

Down-regulated or lower (109):
- ABCA5 (ATP binding cassette subfamily A member 5)
- ABCA6 (ATP binding cassette subfamily A member 6)
- ABCC2 (ATP binding cassette subfamily C member 2)
- AKR1C1 (aldo-keto reductase family 1 member C1)
- ALMS1 (ALMS1 centrosome and basal body associated protein)
- AMACR (alpha-methylacyl-CoA racemase)
- AP3S2 (adaptor related protein complex 3 subunit sigma 2)
- APLNR (apelin receptor)
- APOBR (apolipoprotein B receptor)
- ARHGAP32 (Rho GTPase activating protein 32)
- ARIH2 (ariadne RBR E3 ubiquitin protein ligase 2)
- ATF6 (activating transcription factor 6)
- ATXN7L1 (ataxin 7 like 1)
- AURKA (aurora kinase A)
- BABAM2 (BRISC and BRCA1 A complex member 2)
- BCAT1 (branched chain amino acid transaminase 1)
- BHLHE40 (basic helix-loop-helix family member e40)
- BIN3-IT1 (BIN3 intronic transcript 1)
- BTC (betacellulin)
- C1GALT1 (core 1 synthase, glycoprotein-N-acetylgalactosamine 3-beta-galactosyltransferase 1)
- C2CD2 (C2 calcium dependent domain containing 2)
- CA12 (carbonic anhydrase 12)
- CA7 (carbonic anhydrase 7)
- CALM1 (calmodulin 1)
- CASP3 (caspase 3)
- CAT (catalase)
- CCDC33 (coiled-coil domain containing 33)
- CCDC40 (coiled-coil domain 40 molecular ruler complex subunit)
- CCL11 (C-C motif chemokine ligand 11)
- CCL5 (C-C motif chemokine ligand 5)
- CCT8L2 (chaperonin containing TCP1 subunit 8 like 2)
- CD84 (CD84 molecule)
- CD86 (CD86 molecule)
- CENPM (centromere protein M)
- CEP83 (centrosomal protein 83)
- CHI3L1 (chitinase 3 like 1)
- CHIC2 (cysteine rich hydrophobic domain 2)
- CHMP6 (charged multivesicular body protein 6)
- CHRNG (cholinergic receptor nicotinic gamma subunit)
- CIAO3 (cytosolic iron-sulfur assembly component 3)
- CLXN (calaxin)
- COASY (Coenzyme A synthase)
- COL19A1 (collagen type XIX alpha 1 chain)
- COMT (catechol-O-methyltransferase)
- CPNE6 (copine 6)
- CPSF1 (cleavage and polyadenylation specific factor 1)
- CTNND1 (catenin delta 1)
- CYP2D6 (cytochrome P450 family 2 subfamily D member 6 (gene/pseudogene))
- DAG1 (dystroglycan 1)
- DAXX (death domain associated protein)
- DDX19A (DEAD-box helicase 19A)
- DHRS2 (dehydrogenase/reductase 2)
- DNAH3 (dynein axonemal heavy chain 3)
- DNM1 (dynamin 1)
- DSG2 (desmoglein 2)
- EED (embryonic ectoderm development)
- EEF1D (eukaryotic translation elongation factor 1 delta)
- EHMT1 (euchromatic histone lysine methyltransferase 1)
- ELF5 (E74 like ETS transcription factor 5)
- EML3 (EMAP like 3)
- ESPL1 (extra spindle pole bodies like 1, separase)
- ETFA (electron transfer flavoprotein subunit alpha)
- EVA1B (eva-1 homolog B)
- FBP2 (fructose-bisphosphatase 2)
- FBXO11 (F-box protein 11)
- FGF20 (fibroblast growth factor 20)
- FOXG1 (forkhead box G1)
- GDPD5 (glycerophosphodiester phosphodiesterase domain containing 5)
- GLI2 (GLI family zinc finger 2)
- GLP1R (glucagon like peptide 1 receptor)
- GNPDA1 (glucosamine-6-phosphate deaminase 1)
- HCN2 (hyperpolarization activated cyclic nucleotide gated potassium and sodium channel 2)
- HEG1 (heart development protein with EGF like domains 1)
- HIKESHI (heat shock protein nuclear import factor hikeshi)
- HROB (homologous recombination factor with OB-fold)
- IFNA21 (interferon alpha 21)
- IL4R (interleukin 4 receptor)
- IQGAP1 (IQ motif containing GTPase activating protein 1)
- JADE2 (jade family PHD finger 2)
- JMJD6 (jumonji domain containing 6, arginine demethylase and lysine hydroxylase)
- KIF14 (kinesin family member 14)
- KLF9 (KLF transcription factor 9)
- KLHL21 (kelch like family member 21)
- LAGE3 (L antigen family member 3)
- LSM5 (LSM5 homolog, U6 small nuclear RNA and mRNA degradation associated)
- LYRM1 (LYR motif containing 1)
- METRN (meteorin, glial cell differentiation regulator)
- NIPSNAP1 (nipsnap homolog 1)
- NUP93 (nucleoporin 93)
- PHGDH (phosphoglycerate dehydrogenase)
- PRR7 (proline rich 7, synaptic)
- PSMD2 (proteasome 26S subunit ubiquitin receptor, non-ATPase 2)
- PSME2 (proteasome activator subunit 2)
- RHOV (ras homolog family member V)
- RPL39L (ribosomal protein L39 like)
- RXYLT1 (ribitol xylosyltransferase 1)
- SCP2 (sterol carrier protein 2)
- SH3BP5 (SH3 domain binding protein 5)
- SKIC2 (SKI2 subunit of superkiller complex)
- SLC25A14 (solute carrier family 25 member 14)
- STAT5B (signal transducer and activator of transcription 5B)
- TBP (TATA-box binding protein)
- TCERG1 (transcription elongation regulator 1)
- TFDP1 (transcription factor Dp-1)
- TIMP2 (TIMP metallopeptidase inhibitor 2)
- TMCO1 (transmembrane and coiled-coil domains 1)
- UTP25 (UTP25 small subunit processome component)
- YJU2 (YJU2 splicing factor homolog)
- ZMYM2 (zinc finger MYM-type containing 2)

Gene list: CPC009 PC3 24H-BRD-K83670234-10.0
